CRCGN014_HEPG2_3H:O10
Homo sapiens, Harmonizome dataset Carcinogenome Chemical Perturbation Carcinogenicity Signatures

tributyl phosphate 39.6 um perturbation at 3 h in HEPG2 (Carcinogenome)

Set type: small molecule perturbation
Association: gene-small molecule perturbation associations by differential expression of gene following small molecule perturbation
Measurement: gene expression by L1000 assay

Increased expression (24):
UBQLN2 INPP4B RRS1 LPAR2 DIPK1A NOTCH1 MLLT11 ST3GAL5 CARMIL1 PNKP HYOU1 CCP110 FZD7 RFNG CHN1 KCNK1 SAA2 BAG3 PIH1D1 GPATCH8 DDX10 EMC9 MAP7 STK10

Decreased expression (28):
PCNA CCNB2 ZNF586 GNAS ZDHHC6 IARS2 PCCB ADI1 TLR4 NT5DC2 NGRN ST6GALNAC2 DNAJC15 HERPUD1 PKIG DERA PEG10 CASP7 HSPA8 HACD3 SLC7A5 SEMA6D ATL2 MAPK13 PRPF4
SCN7A GRWD1 APOBEC2
